# 4-ACETYLAMINOBIPHENYL

Organism: Homo sapiens
Source: Enrichr library LINCS L1000 Chem Pert Consensus Sigs
Set type: genes differentially expressed after treatment with a drug or compound
Resource: https://maayanlab.cloud/sigcom-lincs/#/Download

Up-regulated or higher (246):
AAMDC, ABAT, ABCG2, ABHD2, ABLIM1, ACOT7, ACP5, ACSL1, ACSL3, ADA2, ADGRG1, ADM, AEBP1, AGTPBP1, AHCY, AK4, ALDOB, ALG8, ALOX15B, ALOX5AP, AOC1, AOC3, AQP3, AQP4, ARAP2,
ARHGEF3, ARL4A, ASH2L, AUTS2, BBOX1, BCR, BGN, BHLHE41, BPGM, C1QA, C1QB, C3AR1, C5AR1, CA12, CALML4, CAPG, CCK, CCL13, CCL18, CD163, CD86, CD9, CD93, CDH1, CETN2,
CHI3L1, CHI3L2, CLDN8, CLEC5A, CLIC5, CLNS1A, COBL, COXFA4L2, CPA3, CPM, CRIPT, CRYAB, CRYL1, CSF2RA, CSGALNACT1, CST1, CTR9, CTSB, CTSH, CTSZ, CYFIP2, DCXR, DEPTOR, DHCR7, DIAPH2,
DIRAS3, DNTT, DOCK4, E2F2, EIF5A, ELMO1, EMX2, ESD, FAM107A, FAM111A, FCGR2A, FCGR2C, FGF13, FGFR3, FKBP5, FYB1, FZD5, GAB2, GAS6, GCA, GGCT, GGPS1, GLDC, GLUL, GOLT1B,
GPER1, GPR137B, GPR183, GPRC5B, GPX3, GPX4, GREB1, HCLS1, HIP1, HLA-DQA1, HMG20B, HMGCS1, HSD11B2, HSD17B1, HSPA2, HSPH1, ID4, IFI6, IFIH1, IFITM2, IGFBP2, IGLL1, IL17RB, IQGAP2, ITM2C,
ITPK1, KCNJ15, KCNQ1, KIF20A, KRT6A, LAMP3, LAPTM5, LCP2, LEFTY1, LSM5, MAF, MAFB, MAOA, MAOB, MERTK, METTL5, MFNG, MGAM, MGP, MMP12, MPPED2, MS4A4A, MT1X, MUC1, MYB,
MYO5A, NARS2, NDRG1, NDUFS8, NEBL, NINJ2, NOD2, NOS3, NOTCH3, NPC2, NPTX2, NTRK2, OPN3, PAK1, PALLD, PCK1, PCOLCE2, PCYOX1, PGAP2, PHACTR1, PIR, PLEKHB1, PMP2, POLR1D, POLR2I,
PRAME, PRRG4, PTPRC, PTPRN2, PTPRZ1, PUF60, R3HDM4, RARRES1, RBM34, RCBTB2, RGCC, RGS10, RHCG, RHOB, RNASE1, RNASE6, ROBO1, RRM1, RUBCNL, SAC3D1, SAMSN1, SAT1, SATB2, SCD, SELENOP,
SERPINA1, SFTPD, SIGIRR, SIRT3, SLA, SLC11A1, SLC16A1, SLC39A8, SLC47A1, SLC67A1, SLC7A7, SLC7A8, SMC1A, SNX10, SPARCL1, SPINT2, SPON1, SPRR1B, SQLE, ST6GAL1, STAB1, SULF1, SYBU, TANK, TAX1BP3,
TFDP2, TFF3, TGFA, TGM2, THBD, THBS4, TKTL1, TLR2, TMEM176A, TMT1A, TNNT1, TREM1, TRIM29, TRPS1, TUBB2A, USP7, VSIG4, VWF, WIPI1, ZBTB16, ZMYM2

Down-regulated or lower (244):
REEP1, ZEB1, TMEM158, RBFOX2, LOX, U2AF1, SPINK1, TM4SF4, FABP4, HOXB2, G0S2, LBP, ZNF91, HACD1, PFKM, CXCL13, ARNT2, CD40, AMOTL2, MSANTD2, PPP1R15A, INA, LYZ, PLAC8, CXCL8,
P4HA1, SLC38A2, COPS7A, TFPI, ADH1B, FGG, TRIB3, APOB, TMEM243, ATP2A2, GNG11, TMEM165, GALNT7, TOX3, TRAPPC3, COL4A5, JMJD6, SCAF4, PDGFRA, GTPBP2, DCN, PTPRM, CTSK, TTR, SCG5,
MAPK6, PPP2R3A, ZNF217, AK2, BAZ1A, NPTX1, YME1L1, DPYSL3, ZBTB20, ALDH1A3, B4GALT5, SLC75A1, MYBL1, PKN2, CHAC1, QSOX1, MMP11, NR3C1, LUM, BEX3, KDM5D, GSTM3, FAM13B, JADE2, IER2,
ERBIN, ACTG2, WASF1, ZBTB35, ECM1, TENT4A, SLC35G2, LMO2, CLGN, ZNF395, PXDN, MAP4K3, IRF8, INHBE, MX2, MTCL1, PSAT1, IL1B, TPBG, TNFSF4, RELN, NLGN4X, SPON2, MITF, PSCA,
NRIP1, RPS4Y1, DDX17, ELK3, HSD17B2, IER5, PKD2, LAMC1, MGAT2, INSM1, PACSIN2, ADCY6, SST, SLC25A6, PFDN4, STRN3, GGCX, EDRF1, ATP1A1, EPHA2, ARMCX3, MLPH, UBE2G2, BTN2A1, HABP2,
COL6A1, SPRY4, TRPA1, DUSP2, RPS5, PRKD3, PGRMC2, ENTPD4, YIPF6, AMIGO2, CLINT1, BTBD3, PTPN13, CYB5A, PROM1, ANXA10, PANK3, FGA, PDLIM5, YRDC, MARCKS, SPIB, ABCA8, TSC22D2, STK39,
LAPTM4B, KCNS3, HIC2, PDGFD, SEMA4C, CDR2L, CXCL6, SVEP1, DLC1, EAPP, DUSP4, LOXL2, ZFPM2, DNAJC12, PRELID3B, BASP1, CBS, IL6, PLXNB2, PEG10, PHACTR2, S100PBP, ATP9A, LPAR1, ATF3,
SIK1, ARHGAP12, MTRR, ABCA2, TBC1D9, MEIS1, PAX6, VPS13A, EXT1, RAD23B, DICER1, EEF1A2, GULP1, CAMP, TENT5A, ENPP1, RTN4, OGT, DUSP6, SRGN, ZNF512B, SEZ6L2, GOLGA8A, GNAS, BEX1,
BST2, ITGB1, HOXA5, DNAJA3, NEUROD1, ADO, ATXN7, DYNLT1, TSPAN13, MEIS2, PSG5, HMGN1, FEZ1, MAB21L1, DUSP5, TFPI2, MXRA8, SLC38A1, NR4A2, CRISP3, ASNS, TIMP1, CTSA, BICC1, CEBPB,
HK2, FOXF2, WNT5A, CHGB, TASOR2, RFTN1, PDE10A, RECK, IGHMBP2, RPS6KA5, PPP1R3C, PTCH1, RTN2, GREM2, L1CAM, EIF5, EGR2, RHOBTB3, SPTSSA
